Organism: Homo sapiens
Source: Harmonizome dataset Tahoe Therapeutics Tahoe 100M Perturbation Atlas
Set type: drug perturbation
Association: gene-drug perturbation associations by differential expression of gene following drug perturbation
Measurement: gene expression by RNA-seq

Increased expression (100):
PTMA, SCD, PDE4D, PKM, EEF2, EZR, VCL, HDAC9, TMSB4X, PDE4B, PCBP2, ANXA1, MINDY2, EGFR, LDHA, ADAM10, ENO1, AHNAK, TJP1, RPS8, NFAT5, RPS6, FOXP1, RPL3, POTEF,
NPM1, SQSTM1, PABPC1, ITGB1, EML4, HSP90B1, ARL4C, EIF1, GAPDH, RPS18, B2M, UBC, PYGB, ANKRD11, SPATS2L, EEF1A1, ZEB1, S100A6, NBEA, CCND1, NAP1L1, PPP1R15A, PGK1, GLI2, HNRNPA1,
NFE2L2, ENO2, EIF4G2, ZNF608, RTN4, CALM1, TXNRD1, EFNA5, SERPINB1, TXNIP, DUSP4, CTNNA1, RPL5, RPS2, SOX9, TACC2, HNRNPA2B1, EBNA1BP2, YWHAB, RHOA, DUSP6, KIF5B, DNAJC5, PDGFC, ALDH3A2,
CD55, TPM3, RPL12, TGFBR3, RPS4X, RPS12, ACTG1, CLIP1, AMOTL2, CSDE1, BMP10, SSBP2, ZBTB38, PRDX2, EEF1G, RPL11, ROCK1, HDLBP, PRRC2C, HNRNPU, TSC22D1, LOC112694756, RPS13, BMP2K, ZNF148

Decreased expression (100):
HSP90AA1 RBMS3 CPED1 TOP2A CENPF FHIT SLC1A3 GBE1 WSB1 IMMP2L INPP4B PDE10A LCORL NEBL RBPJ PRELID2 FAM13A CACNB4 ZMYM2 ZNF106 COG6 RFC3 RRBP1 HELZ EPB41L5
SDK1 MDM2 ARL6IP1 CAMTA1 RAB1A HSPA5 PIK3C2A RAD18 PTAR1 MSI2 MMAB KDM4C ATRX HSPA4L ACBD6 GAS2L3 FTL TRMT11 MEIS2 DIAPH3 CNNM2 SLC38A4 RPS21 DCUN1D4 OGA
SMAD4 HS2ST1 ANKRD12 EED NT5C2 TNS3 POGZ FGFR2 HSPG2 PFKFB4 FBXO42 MARK4 BUB3 TNFRSF10B KIZ FUBP3 SLC25A36 ALCAM PRKAG2 HIF1A TIPARP CSTF3 SH3YL1 MSH4 YEATS2
HMGB2 SRP54 FKBP10 SRP19 CENPE ZRANB3 PDK3 PPP1R12B MYSM1 PRKX SLC33A1 NAV2 HIKESHI ATP7B DPY19L3 ZFYVE9 DEPDC1 MMP24OS TMEM168 CFAP251 OXR1 BABAM2 MANBA MAGI2 TARBP1

Gene list: NG25_SNU-1
NG25 perturbation in SNU-1 cell line (Tahoe Therapeutics)
